SLMAP
Homo sapiens, Harmonizome dataset CM4AI KOLF21J CRISPRi Gene Perturbation Atlas

sarcolemma associated protein.  (NCBI Entrez Gene Database, 7871)

Set type: gene perturbation
Association: gene-gene perturbation associations by differential expression of gene A following perturbation of gene B
Measurement: gene expression by RNA-seq

Increased expression (284):
DNAJC12, PRDM16, FOSL2, SVOPL, ELFN2, TIGD2, TRIM72, SLA2, KLK6, SFRP5, SLIT1, ACSL6, NGEF, ARHGAP15, TNS2, ZSCAN31, MATCAP1, LGALS12, ACSS1, CASS4, PRSS55, HMX2, PCSK1, MEIS1, SPRYD3,
IL12A, DPPA3, AURKC, SLC22A6, NPAP1, ZNF492, ZNF98, COLEC10, SCGN, BTN1A1, UPK3B, PTX3, SLC5A9, P2RY8, NDRG1, HLX, SLC22A16, INHBE, LRRD1, EQTN, PDILT, SLC22A10, MAP3K7CL, SLC46A1, PGAM2,
C6orf58, ARHGEF11, SPRR1B, ADGB, GADL1, TRIM17, GNAT2, KCNE1, LRRIQ4, WNT8B, SPINK13, MISP, C1R, ARSF, SPINT3, C1orf116, ZFP57, GFRA3, HGD, SERPINE1, NOD2, ADTRP, VSTM2L, KCNJ8, ARHGAP30,
FAM86B2, CC2D2B, GRIN2C, CATSPERT, C3AR1, OPRM1, CLDN18, SEMA4F, SPRR2G, FMO2, C9orf43, SLC2A5, SLC2A7, STAR, VASN, PROC, BGN, RIPOR1, PLAAT4, SPMIP2, THSD8, PRR20G, EXOC1L, RPS21-DT, SYT15B,
SMIM31, H3C3, TEX46, CHCT1, MARCHF10, GPRASP3, ACTL6B, TUBA4B, CALCA, ACTA1, CYP2F1, AMBP, IRF7, PLPP4, C5orf52, PCDHB11, PTPRQ, KLHL31, IL15RA, RAB44, ANXA10, LDHAL6B, GGACT, DDTL, OVOL2,
CCR3, GJD4, CCDC121, RASAL3, CFAP43, RUNX3, BBS12, HSPB6, KCNAB1, HAPLN1, ACTL8, CAPS, FADS6, FNDC8, SMKR1, RNF112, UBQLNL, KLHL1, KLHL4, KLHL6, S100Z, PKHD1L1, ERICH6B, SCX, TPSB2,
EBF4, NACAD, AMER2, NUTM2D, CARD9, PRSS53, HSPB9, ZMYND10, FCN3, FRS3, CPZ, TRHR, TIGIT, MBOAT4, PKDREJ, PAGE4, CGB7, CISH, FAT2, SEL1L2, PAH, CFAP126, KLHL17, TYR, ADAM18,
CNR2, TTC29, ZNF831, GJC2, PRTN3, TP63, ENTPD8, DRD3, XG, LMOD3, IL40, ISL2, EMILIN3, PABPN1L, SPHKAP, XIRP2, FXR2, PRPH2, LRRC24, ALDH1A1, LEP, PPP1R3G, PADI1, TRAF3IP3, GAD1,
AMDHD1, A1CF, LOC105378220, OXER1, NKD2, DBH, NPR2, FANCD2OS, WAS, SPINT4, SGCG, SGMS2, IL17D, C17orf78, MPP2, CHRNB3, CD80, CHRNB2, PRAP1, FAM181B, MYO1A, PTGS1, MAPK8IP2, SLITRK3, CMPK2,
ALLC, CHRM4, CEP131, C2CD4C, HDAC4, NCKAP5, ATP8B3, CA2, PRSS35, TUBGCP6, HTR2B, PCDH12, RPP25, WDR31, QSOX1, SIK2, MAPKAPK5, ZNF461, PRKCQ, AKAP5, PARVG, SMCO4, ANO7, FSTL5, TRUB2,
LYPD6B, EPS15, MFSD2B, GRHL1, CLCN4, SF3B3, PABPC4L, NUDT18, CFAP161, KRTCAP3, RBBP5, PPP1R15B, FGD4, SPTSSA, PBX3, SDF2, CIPC, BBOF1, SNX21, ZNF747, TBC1D10B, PIK3C2G, NAA30, PRRG1, RSKR,
PGS1, IQSEC3, RIN2, PLPP7, CCDC160, FRZB, HARBI1, PAQR9, TEFM

Decreased expression (107):
PRR19, RDH5, MYCBPAP, SLMAP, CASKIN1, RASL10B, MST1R, CLPSL2, FPR3, PPEF1, PPCS, LIPT2-AS1, REC114, CES3, ACADL, PPT2, CACNB3, SERF1A, NLRP10, SERTM1, GIP, ATG4A, HRH3, ZNF517, SYCP1,
FAM221B, OR56A1, BEND5, GOLGA6L10, HLA-DOB, LDB3, ATOSB, CARMIL3, PACRG, ZEB1, SEC14L5, RAB33A, UPK3BL1, HLA-DQB1, PADI4, UPK2, NOTCH4, FRA10AC1, BTBD3, TTPAL, KCNJ14, DNAL4, RNF135, HEATR5B, EFNB3,
SLC17A9, GRIK3, LGALS8, ZSWIM8, HAUS8, MARCHF8, HINT2, HSPA13, PSMF1, IKBKG, PKN1, NRG1, SCN4A, ARL13B, TRIB2, TEAD2, ZBTB5, TINF2, ST8SIA2, PPP2R5D, R3HCC1L, PLAU, HNMT, CDIP1, GLI4,
DCAF1, XBP1, IFTAP, ZNF777, ERBB4, NOTCH2, LRRC4B, ATP2A3, VAMP7, ABHD5, EHD1, RFLNB, LPCAT1, TSPAN12, KLHDC3, MCU, NAGA, FANK1, MN1, ZNF691, PDIA5, MAML1, RNF14, ANO6, ASCC3,
PLEKHG6, JUP, PROCR, ZSWIM4, CMSS1, PITPNB, ZNG1B
